# Satb2 (DataSet_11_304)

Organism: Mus musculus
Source: KnockTF
Method: differential expression after knockdown or knockout of a transcription factor or cofactor; direction is not given

Most changed genes, in the source's order (500):
Gsdmc4 Degs1l Kirrel3 Clstn3 Spata9 Terc Pola1 Acp3 Ddr2 Krtap5-5 Rfx6 Fap 4930479D17Rik Shc4 BC051142 Atp8b5 Grin3b Msantd1 Dysf Gapt Mx2 Gm4850 Stk32b Gm5535 Tmem229a
4933430I17Rik Dbpht2 Vash1 Sacs Tex56 Prl6a1 C130036L24Rik Tmem200b Tmem145 Art5 Aldh1a2 Slc16a7 Slc25a21 Lancl3 Tdrd5 1810006J02Rik Zscan4f Hpn Npy1r 1700031A10Rik Zfp72 Adamts4 Cryba2 Tmem154 Kcp
Hoxa4 Nccrp1 Itgal Ces1c Cabp7 F630042J09Rik Mdga1 Itln1 2700099C18Rik Rxfp4 Gja5 Ttpa Txk C1ra Caly Il20ra Eaf2 Cfp Cpt1b Clspn F5 Abca1 Pthlh Catsperg1 Mpp3
Mir1932 Pxdn Gm1995 Spock1 Lrg1 Dusp13 Gm16863 2010106E10Rik Tceal3 Cd40 Gata5 Nsun7 1700028E10Rik Dennd2a Nell1 Hpx Cimip6 Phyhip Pnpla3 Tvp23a Gldc Gpm6b Unc5cl Rnasek Nxf7
Espl1 Dpysl5 Skida1 Tmem204 Ism1 S1pr4 Sp140 Pdyn Tex38 Ccdc63 Clip3 Tgfb1i1 Nwd1 Elavl3 Glb1l2 B230217C12Rik Gm9961 Ccdc74a Pnldc1 Galnt14 Galr1 Meis2 Pglyrp4 Gm6225 Grpr
Dnajc6 Col22a1 Zfp953 Exo1 Ndc80 Csrnp3 Bcan Oaz3 9530080O11Rik Igsf21 4930599N23Rik Npm3-ps1 Dppa3 Slc2a3 Kctd15 Nek11 Gm12250 Dbil5 Gpr179 Slc17a3 2610020C07Rik Slc4a9 Pcdhga3 Flrt1 Ppp1r2-ps3
Asf1b Mtfr2 Timeless Ackr5 Hoxb13 Adam4 Slc17a2 Nckap5l Psors1c2 Tdrd12 Klf15 Hoxa6 Cd46 Slc4a10 Slc1a2 Gm6297 Rhd AW011738 A930003O13Rik Eno2 Mir709 Spsb4 Ccdc13 Mtcl3 Col6a2
1700028I16Rik Adamts2 Tnfsf12 Sp6 Tgfb3 Spz1 Fam169a 6430562O15Rik Snora31 Gsdmc2 Cyth4 A230028O05Rik Adcy5 Hcls1 Zfp677 Pcdhgb8 Akap4 Nup62cl Lrrn3 Kif17 Glyat Slc22a14 Pcdh17 Mitf 4933417O13Rik
Suv39h2 Traf5 Cyp2ab1 Galnt9 Ly6c2 1500015L24Rik Kif18b Otud7a Oit3 Gm973 D630023F18Rik Arhgap30 Snora43 Duox1 Srms Ptpn22 Pappa Kcnd2 Lrtm2 Rgs9bp Trim30b 9530052E02Rik B930018H19Rik Cdh5 Dpep2
C2cd4b Scg3 Rasgrf1 4930520O04Rik Snord65 Efnb3 Grin2c Esr2 Tfap2a Ankdd1b Or6e1 Adcy8 AU022754 Pnliprp1 Muc1 Ltbp4 Cilp2 Gldn Mcm5 Klhl33 Kcnk4 Pkia Kcnab1 Klra2 Gabrb3
Cyp2c69 Sh2d4b Slc7a14 Egf Spag8 Fbxo17 Usp17le Snap91 Nkapl Tcstv3 2610318N02Rik Pde10a Aqp1 Gemin6 Prss46 Dok2 Ccna2 Clip4 Chst7 Kif14 Zfp442 Chtf18 9430060I03Rik Gm6682 Vav1
Snx32 Fgfbp3 1700086O06Rik Cd80 Akp3 Fmn2 Ccdc73 Schip1 Smcp Rab3b Pla2g2c 5830416I19Rik Grid2ip Ghrl BC064078 U2af1l4 Fanci Usp17la Got1l1 F2rl3 Gm16062 Gjd3 Cimip5 Zfp273 Ccno
Tcstv5a Mei1 Prph Atf7ip2 Ccdc154 Pp2d1 Tbc1d10c Crtac1 Pcdh19 Smoc2 Sh2d5 Lsm5 Copz2 Peg10 Fut2b Tcstv1a Rimbp3 Zbp1 Smoc1 Ptprv Cdh26 Angpt2 Apol11b AU015836 Akr1c18
Chrna4 4930456L15Rik Troap Smad9 Gpr27 Galnt18 Parpbp Ccr10 Atp1a2 Fignl1 Espnl Snap25 Snhg11 Rps19-ps3 Uchl1 9130019P16Rik Relt Adam19 Tex14 6030440G07Rik Robo1 Psd2 Gm16897 Thumpd2 Aqp3
Afm Syna Tgfb2 Gbgt1 Rassf2 Zcwpw1 Scgb1b30 E2f7 BC049762 Stard6 Mir192 Il1a Zfp383 Ermardl1 Amigo2 Tnfsf10 1700003M07Rik Fgf22 Csf1r Igsf11 Pole2 Cenpe Uhrf1 R3hdml Ifi47
Zfp202 Hells Hhex Klb Ccnb1 Grin2d Ecel1 Gm15850 Sh2d1b1 Vash2 Chrna1 Cd59a Tmem74b Lce3d Palmd Elavl2 L1td1 Ldlrad1 Heyl Tas1r1 Smim1 Srrm4 Tmem130 Zfp786 AI854703
Gimap1 Mtrnr2l7 Zscan4e Psg16 Lgi4 Gucy2d Dkk3 BB014433 4933416M07Rik Gng14 Ces1g Clmb Fez1 1700110K17Rik Gm6981 Topaz1 Nxph4 Vwc2 Havcr2 Obscn Wscd1 Kif26a Fbp1 Elfn2 Tmem45a
Tslp Ms4a5 Plac1 Zfp420 Nfe2l3 Hmmr Pde1c Fsip1 Kcnip3 Col26a1 Ryr1 Tmem151b Rpp25 Cndp1 Hsd11b1 Cd72 Cabp1 H60b Gm5431 4933433G19Rik Serpinc1 1110028F11Rik Cbln2 Mroh8 Itga10
Ankrd61 Chct1 C1qtnf1 Nap1l3 Mbd4 Ankrd6 Trim72 Bub1 Pole Traip Cdc20 Rasl11a 4930579G24Rik Dnase1 Atoh8 Micu3 Chst15 Impg2 Mcm2 Ticrr Hey1 Mroh7 Cnr2 Crygn Card11
Bean1 9330159M07Rik Zfp385c Zfp647 4930565N06Rik Ccdc80 A230072C01Rik Cep78 Plekho1 Depdc1a Gpr85 Palb2 Shcbp1 Apoa1 Mdk Matn4 Sirpa Apoc3 Mcm4 Kcnb2 Hspa12b A3galt2 Lhx5 Atp2a1 Thsd1
